Gene list: AC-97-KP88_10uM
Species: Homo sapiens
Database: Harmonizome dataset NIBR DRUG-seq U2OS MoA Box Gene Expression Profiles
Description: Dose=10uM, 3-(6-(6-Methoxypyridin-3-ylamino)-2-morpholinopyrimidin-4-yl)phenol, Phosphatidylinositol 3-Kinase alpha (PI3Kalpha) Inhibitors;Phosphatidylinositol 3-Kinase delta (PI3Kdelta) Inhibitors targeting PIK3CA, PIK3CD (Novartis, 50908894)
Link: https://pubchem.ncbi.nlm.nih.gov/compound/50908894
Set type: drug perturbation
Association: gene-drug perturbation associations by differential expression of gene following drug perturbation
Measurement: gene expression by RNA-seq

Increased expression (393):
MT2A, NPC2, TIMP1, NNMT, IL18, SQSTM1, RPL19, EEF1D, GLRX, RACK1, VIM, ITM2C, RPL7A, CTSB, RPL3, PRR9, RPL13A, RPL12, RPLP2, UBA52, RPL37, NBEAL1, FTH1, RPL23, RPL28,
RSL24D1, FTL, IGFBP7, GRN, NOP53, BEST1, RPS11, CSTB, RPL32, BEX2, SOD2, CD63, LAMA1, CTSL, RPL27A, IMPDH2, RPL9, RPS2, AVPI1, RPL5, CEBPB, MT1E, RPL10A, EIF3D, PMEPA1,
RPS28, RPL31, PFDN5, EIF3K, RPS18, FAU, CCL3, RPS24, AMIGO2, RPS8, POLR1D, RPL15, CCN2, VAT1, RPS9, BLVRB, EIF3H, SAT2, RPL4, RPL26, ACD, CCL20, RPS27A, UBXN1, RPLP1,
RPS19, SLC25A6, GDF15, NME1-NME2, EIF3L, TMSB10, CST3, CITED2, MYL12B, RPS4X, SNRPD2, RPS15, RPS13, PCBP2, RPL36, RPL38, RPL11, RPL34, UBC, EIF1, CTSA, RPL6, MXI1, MGST3, GNPDA1,
CASP4, BLOC1S1, DMKN, ESM1, PPP3CA, MRPL13, RPS17, RPS12, MYL12A, SAA2, SFTPA2, RPS3A, HEXA, RPS7, HDAC5, EGFL7, TRIB1, NFKBIA, C19orf33, GPNMB, TGM2, MYCT1, RPS25, ERGIC3, MAGED2,
CRTAP, GSTO1, TPT1, STX3, PPP1R15A, RPL14, ITGB5, PHC2, CUTA, OPTN, IL6, RPS5, EEF1B2, CEBPD, SLC25A3, CREBRF, HNRNPA1, PSME1, TPST1, SCG5, MYL6B, FN1, KISS1, RPS21, SPINK1,
ZFP36L1, ZNF114, GABARAPL1, ANKRD1, COX7C, RPL35, GABARAP, S100A6, SLC2A3, RPS27, SLC25A5, MT1H, DUSP12, CTSF, EVA1A, RPL41, RPLP0, AKR1A1, NEDD4L, FRMD6, CTSD, CD59, RPL35A, ABTB1, LRP10,
RPL7, KRT18, ETHE1, HS1BP3, RPL22, TRIML2, EGR2, GPX4, KLHL24, C1S, UBALD2, RPS16, RNASEH2A, NATD1, RPL27, LGALS3, ARHGEF28, RPL30, SSR4, RPL36AL, OCIAD2, HBP1, TMBIM6, FBXO32, ZNF90,
SMIM29, SERPING1, MAF, KRT17, INHBA, ANTXR1, CHMP2A, ZNF581, PDZK1IP1, RNASEK, AIG1, IFI30, CAV1, RPS15A, CD44, RPS20, NR4A3, CXCL8, CAMK2N1, CCL4L2, SSR3, YPEL3, AMTN, PLCD3, SLC20A1,
BIRC7, MAFF, COX6B1, MMP3, VGLL3, WBP2, RPS3, RPS10, MRNIP, CREG1, CCL4, RPL17-C18orf32, MDK, RAB32, TRMT112, EMP1, RELB, SRI, SLC6A3, COMMD6, EIF3F, RPS6, HMGA1, DCDC2C, HSD17B14,
TSTD1, IRF2BP2, IER3, COX4I1, ITGA2, SYF2, GPR137B, MFGE8, C1orf50, EDN1, VEGFB, GNPTG, MIMS2, NACA, NID1, ATP6V0E1, RGL2, PKD1L2, SYPL1, IFITM3, PEPD, APEX1, CLSTN1, GRHPR, GPR176,
KDSR, VGF, VPS28, NDRG1, NOA1, B2M, DPP7, HRK, RPL29, HLA-E, ETV4, KDM5B, ZNF853, SPATA12, TXNIP, TMEM45A, PIK3C3, SLTM, TMEM150A, KDM7A, CCL3L1, YIPF3, JMY, CATSPER1, DDIT3,
KLF6, TGIF1, ANTXR2, EEF1A1, RPL36A-HNRNPH2, FAM177B, WDR45, WASHC2C, HRNR, SLC41A3, SPNS1, THBS1, SH2D5, HLA-A, YPEL1, WDR19, LEPROT, DNMBP, ATP5F1C, TOLLIP, KCTD18, PROS1, RPL8, RPS23, DOK5,
UBE2Z, ABRAXAS1, ING4, EXT1, KLHL5, CLTA, SERF2, HLA-B, CCNB1IP1, RASGRF1, CTTN, DUSP3, EIF3M, WASHC2A, CHI3L1, KCTD11, PHF24, DUSP5, VMP1, DUSP2, COX5B, TRAPPC6A, SERINC3, PODXL, PAGE2,
BBC3, RPL18A, GNS, MT1X, COPRS, TRAF1, TOMM7, COQ8A, ZC3H12A, SMPD1, AEBP1, METTL23, PLK3, NAP1L1, FOS, NFKB1, PSG4, ITGA3, YBX3, SERP1, TMEM14C, CCNDBP1, PAGE2B, WDR13, PCID2,
IGF2R, CD9, ETV5, IFNGR2, BTN3A3, LGALS8, PTGS2, PIK3IP1, LURAP1L, GOLT1A, CAMLG, SGK1, IER5L, PLBD2, PRDX4, DELE1, BEX4, UXT

Decreased expression (503):
EDN2, PDLIM1, RRM2, MYBL2, JPT1, DTYMK, MTHFD2, DNAJC9, COTL1, TPI1, TUBA1B, BIRC5, MELK, FEN1, DDIT4, KRT75, TUBG1, PHGDH, CENPM, DNMT1, POLR3K, CCNE1, TUBB, CCT7, CRABP2,
DHRS2, SDC1, THY1, KRT80, MCM3, UBE2C, RANBP1, MAB21L4, TUBB4B, GLS2, SLC1A5, PRDX1, HRCT1, HSPB1, TEDC2, TCF19, CDC45, FSCN1, PARP2, REXO2, LOC112694756, TOMM5, TK1, CYCS, SRSF2,
CSE1L, MAGED1, MTCH1, HDGF, NES, CDCA8, CDC6, POP7, PFDN1, KIF4A, TENT5B, CDCA5, E2F1, HNRNPAB, FANCA, NDUFAF8, LCTL, AURKA, NME1, GPC1, GPT2, TFDP1, PSMG3, KIF2C, PKMYT1,
HNRNPD, FKBP9, FKBP4, STMN1, MCM5, ENO1, PGK1, XRCC6, NPPB, HAPLN1, POLA2, KPNB1, CDCA2, HJURP, ATP5MC1, SPC24, POC1A, DSN1, HAUS8, STRA6, MPP2, TUBA3C, CYB5A, SDF2L1, CENPX,
SLC1A4, PSMC3IP, EIF4EBP1, SRMS, DTL, PLCXD1, CALB2, AP2S1, TRIP13, PSAT1, PDZD2, KDM1A, RBM14-RBM4, RAD54L, LDHA, CPA4, PSPH, CDKN3, TCOF1, TIMCC, FANCC, LMNA, NUDT15, MTLN, MCM7,
ADRM1, ASF1B, TIMP3, KIF5B, HSPA1A, ZWINT, CNOT9, PSMD8, NF2, SERPINH1, GINS2, RAB7B, HNRNPA2B1, TACC3, AP1M2, NOLC1, MTHFD1, EIF2S1, CYB5B, INAFM2, CHAC1, BUB1B, NOP16, LRR1, PGAM4,
FHOD1, PSMD2, SUV39H1, NUDT16L1, TPX2, CUEDC1, IRAK1, NAP1L4, ORC6, SIVA1, EPHB3, CXCL14, BOP1, EDARADD, SKA2, PSMD3, SLC25A21, SNRPB, SNX5, ZXDB, FOXS1, CDC25A, DEF8, AUNIP, TOMM40,
PGP, TMSB4X, TRIM16, EIF6, PYCR1, EIF5AL1, CLSPN, POLR2E, TAF6, GNB1, RAP2B, APLP1, ACOT7, MAP1B, KRT15, CRELD2, MAPRE1, EPB41L4B, CREB3L1, PRELID1, VPS72, USP1, GINS4, PRPF19, ZWILCH,
NUP62, POLR1B, POLD2, S1PR3, PPM1D, C4orf46, MAP7D1, AP2M1, ARHGEF39, INPP5J, PRPF4, IMPDH1, FUS, NHP2, VAV2, PRPF3, UHRF1, SEPTIN11, RFWD3, MICOS10, CCDC88B, DNAJC5, CMSS1, SLC25A15, SLC12A7,
RRP36, ITGAE, MYL6, SMARCA4, TEDC1, PPP2R1B, DPYSL3, HMX2, PACSIN3, TMEM106C, XPO1, CNOT1, TMEM37, SUMO2, GINS1, NCAPH2, POLR2J, ITPKA, ECHS1, TXNL4A, KIF23, MTFP1, PSME3, KCNJ3, SHMT1,
RAN, UBE2F, SLBP, SPARC, SAC3D1, TREX1, MCM6, DNAJB1, HIRIP3, DDIAS, CCDC85C, JADE1, SOX18, CCDC34, GPATCH4, MGME1, AURKB, MICALL2, CRIP2, TPM1, SACK1D, RUVBL1, DOLPP1, UNKL, DYNLL1,
THOP1, SNRPC, CENPO, UQCR10, UNG, E2F2, USP5, PPP4C, KRT10, EIF4G2, ELAVL1, CDKN2D, SPAG5, SH3D19, PLOD1, SKA1, RTCB, KRT16, LIMD1, C11orf24, CENPA, KIF18B, WDR5, MOB3B, TYMS,
SHCBP1, CYB561, KIF20A, SAP130, PLCE1, TRIM14, UGP2, KIFC1, YWHAH, UBL4A, RUSC1, PKM, RANGAP1, CEBPG, MPV17L2, KRT14, TRA2B, HECW1, CENPW, YWHAQ, MINDY4, NUP188, AHSA1, PDSS1, CDC123,
MRPL49, EIF2S2, EIF3B, MTFR2, MRPS34, TICRR, CNN1, PIF1, ILF2, ADRA1B, ANKLE2, MTA2, MRPL12, TTF2, SMC4, VDAC3, CHAF1A, RNF187, PCBP4, EEF1A2, GSTM4, CKAP4, SEC13, POLE3, ORC5,
ATOX1, MYCBP, CDCA3, RRP7A, FLOT1, CENPV, DEPDC1B, MED10, CRYBG2, TUBA4A, MID1IP1, SLC19A1, SGCB, OAZ1, KIF22, TMPO, ARHGAP19, RAD51C, ATAD5, LMNB1, SAE1, DNAJA1, PSRC1, WNT11, RFC2,
BOLA3, CCND3, RBM8A, P4HA2, NSUN2, CALR, L1CAM, MKI67, DHX57, TIMM23, S100A10, NREP, NDUFS6, WDR76, NUCKS1, SRSF3, PSMC3, PIKFYVE, CALM1, SLC25A10, DAZAP1, PHLDA2, NR2F6, CKS1B, COA4,
UBE3C, UBE2J2, TMEM14A, USP39, MTERF4, SAFB2, MYO19, HMGB2, ESCO2, DAXX, HSF2, FANCI, MRM3, MEA1, BAZ1B, GPN1, PLEKHJ1, ESPL1, GMNN, LRRC45, MIIP, CENPL, TMEM109, AP1M1, HSPA1B,
C1QTNF2, TUBGCP3, COQ9, PMF1-BGLAP, KANK2, YWHAE, DDB2, WDR18, VCP, NUDC, PTCD3, XPO6, NEDD8, IER3IP1, PACSIN2, AIFM1, TUBA1C, TRIM6-TRIM34, APEX2, DENR, CHAF1B, PFN2, TEF, RAP1GDS1, MRPL14,
PPIH, AK1, PALM3, UBE2K, CDC20, MMP23B, CLDN4, GNAZ, PPP2R5E, GNAI3, CORT, CA12, NELFCD, BAZ1A, RASSF4, ISG20L2, VAPB, ZCCHC17, POLR1A, EIF4A3, BCAT2, LYPD1, POLD1, SAFB, RNPS1,
GATA4, PIGW, BMS1, KCNG1, MED12, ADGRG1, HMGB1, GLRX5, HDAC8, STIL, SMG9, HSP90AA1, ARF3, IGSF9, LSM4, SNRNP25, PSMD11, CAPN2, RAD51, TBCD, ATPSCKMT, CBX1, FTSJ3, STIP1, CAVIN1,
SSRP1, SMARCD1, COL1A1
